# Genes Down-Regulated In Expression In Quadriceps Muscle Of HSALR 20B Myotonic Dystrophy Mice GSE38962

Organism: Homo sapiens
Source: Enrichr library HDSigDB Human 2021
Set type: gene signatures collected for Huntington's disease research
Resource: https://www.hdinhd.org/

Genes (560):
ABCA8, ABCA9, ABCF2, ABCF2-H2BK1, ABHD8, ACAA2, ACADM, ACBD4, ACIN1, ACOT7, ACTC1, ACTN4, ACTRT2, ACVR2A, ACY3, ADGRD1, ADGRG4, ADI1, ADIG, AEBP1, AFF4, AGPAT5, AGTR1, AIMP1, AKAP12,
AKR1A1, ALDH1L2, ALDH3B1, ALDH3B2, ALG14, ANAPC16, ANGPT1, ANGPTL1, ANK1, ANKRD23, ANO7, ANXA3, AOC3, APCDD1, APOC1, APOD, APOE, ARFGAP2, ARHGEF10L, ARL3, ARSJ, ASB13, ASCC1, ASF1A, ASIC3,
ASNS, ATF5, ATP6V1G1, AVIL, B2M, B4GALT7, BACE2, BDH2, BET1, BMP1, BMPER, BNIP3L, BTBD9, C1QTNF1, C2, C2CD2, CA5B, CAB39, CABP1, CALM2, CALM3, CAT, CBFB, CBR3, CCDC124,
CCDC25, CCL11, CCL13, CCL19, CCL21, CCL25, CCL8, CCR5, CCT3, CD248, CD300LD, CD300LF, CDH8, CDKN2C, CDNF, CELF2, CENPS, CENPS-CORT, CENPX, CEPT1, CFD, CHMP2A, CHP1, CIB2, CLK4,
CLMP, CLU, CMA1, CMTM3, CMTM7, CNN3, COL25A1, COMMD2, COPB1, COPS7A, CORO1B, CP, CPA3, CPNE8, CRCP, CRISPLD2, CRYZ, CSF1, CSNK1D, CST13P, CTSG, CUL4A, CUTALP, CXCL12, CXCL14,
CYP20A1, CYP2A13, CYP2A6, CYP2A7, CYP2E1, CYP4V2, CYTL1, DCN, DDIT4L, DENR, DGCR6, DGCR6L, DHDH, DKK3, DNAJA1, DNAJB2, DNAJC19, DNASE1L2, DPT, DTD1, E2F6, EBF2, ECSIT, EDN1, EIF2S2,
EIF3H, EIF5A, EIF5AL1, ELK3, ELN, ELOC, ELOVL1, ELOVL5, ENTPD2, EPHA7, EPN2, ERCC6L2, ETFDH, EXD1, F2RL3, FAH, FAM162A, FAM78A, FBLN1, FBLN2, FBXO32, FCGR2A, FCGR2B, FCGR2C, FCGRT,
FCRL2, FES, FGF10, FHOD1, FIGNL1, FKBP1A, FKBP1C, FNDC3B, FNDC5, FOXP2, FUNDC1, G6PD, GALNT9, GBA2, GBP1, GBP2, GBP3, GBP4, GBP7, GDPD5, GGTA1, GID4, GMPR2, GNB1, GOPC,
GORASP1, GOSR2, GPATCH11, GPC3, GPX3, GRK5, GRN, GSTM1, GSTM2, GSTM5, GSTP1, GTF2F1, GTF2IRD1, GTF3A, GZMM, H2AZ1, HDAC10, HEXIM1, HID1, HNRNPA1, HNRNPA1L2, HNRNPA1L3, HNRNPH1, HNRNPM, HOMER1,
HOXC6, HOXC9, HOXD13, HPCAL1, HS3ST1, HSD17B7, HTRA1, IFI27, IFI27L1, IFI27L2, IFIT2, IFT20, IGF1, IGFBP4, IGFBP5, IL10RB, IL16, IL33, IL33R, IL4I1, IRF1, IRF8, IRF9, IRGM, IRS3P,
ITGA11, ITGB4, ITGB5, JADE1, KCNAB1, KCNF1, KCNK13, KIAA1755, KLK1, KLK8, KMT5A, KNG1, KRABD3, KSR1, LAMTOR2, LAT, LDB2, LDB3, LEPROTL1, LGALS3BP, LGALS4, LGALS9, LGALS9B, LGALS9C, LGI2,
LIG1, LPAR4, LPAR6, LPIN1, LRP1, LRRC24, LRRC49, LTA4H, LTBP4, LTK, LYAR, MAD2L1, MAP1LC3B, MAP1LC3B2, MAPK3, MARCKS, MARS1, MAT2A, MAU2, MDH1, MDH2, MED31, MFAP5, MFF, MFNG,
MGLL, MGST1, MGST2, MIF4GD, MLF2, MMD, MMP9, MON1A, MORN3, MPG, MRPL43, MRPL45, MSRB3, MTAP, MTURN, MVB12B, MXRA8, MZT1, N4BP2L1, NAE1, NAP1L1, NAV1, NCBP3, NCOA4, NDRG1,
NDUFB11, NEK8, NID1, NID2, NIPSNAP1, NLRC3, NME4, NME7, NNMT, NR1H2, NSDHL, NSUN5, NSUN5P2, NTRK2, NUDT10, NUDT11, NUDT4, NUDT6, NUSAP1, OARD1, OAS1, OASL2P, OCIAD2, OGN, OR2I1,
ORC3, OSTF1, OVGP1, P2RX6, P4HA2, PACSIN2, PBDC1, PCLO, PCMTD1, PCSK1N, PDIA5, PDLIM2, PDZPH1P, PFKL, PFKM, PFKP, PFN1, PGAP6, PHF11, PHKA1, PI16, PITPNM3, PLA1A, PLAC8, PLCD4,
PLCG2, PLEKHB1, PLLP, PLVAP, PMP22, PNP, PODNL1, POLH, POLK, POMT1, POU2F2, PPM1M, PPP1R11, PPP1R14A, PPP1R1A, PPP2R2B, PRELID1, PRMT7, PRR13, RAB3IL1, RAB6A, RAB6C, RAB6D, RAB7A, RAC3,
RALA, RALGPS2, RAMP2, RARRES2, RASSF2, RBBP7, RBM48, RBM6, REEP1, REEP5, RETSAT, RGMB, RHOBTB2, RHOJ, RIOK1, RIPK2, RMDN1, RNF144A, RNF182, RNMT, RPS19, RRP8, RS1, RXFP1, RXRG,
S1PR2, SAMD9L, SARAF, SARS1, SASH1, SBDS, SCARA5, SCP2, SDAD1, SDF4, SEC23A, SEL1L, SELENBP1, SEPTIN8, SERBP1, SERF1A, SERF1B, SERINC2, SERPINE2, SERPING1, SERTAD4, SF3B1, SFT2D1, SH3KBP1, SHISA5,
SIRPA, SIRPB1, SIRPG, SIX6, SKP1, SLC10A4, SLC11A1, SLC12A1, SLC13A3, SLC16A8, SLC19A1, SLC1A3, SLC25A11, SLC25A36, SLC34A1, SLC34A3, SLC35B1, SLC40A1, SLC4A4, SLC60A2, SLC6A2, SLC7A6OS, SLCO2A1, SLCO2B1, SMCO3,
SNCG, SORT1, SPATA24, SPC24, SRPX2, SRSF3, ST6GAL2, STYX, SUMO2, SUMO3, SYNGR1, SYTL2, SYTL3, TAB2, TAF12, TBC1D9, TCEA3, TCF25, TCF7L1, TET3, TGFBR2, THUMPD3, TIAM1, TIMM10B, TIMM21,
TIPIN, TMEM131, TMEM134, TMEM176A, TMEM33, TMOD3, TMPO, TNIP1, TOP1, TOPBP1, TPM1, TPM3, TPST1, TRAPPC13, TRIM40, TRIM45, TRIM46, TRIP6, TRUB2, TSPAN14, TSPYL1, TSPYL6, TTYH1, TUBA1A, TUBA1B,
TUBG1, TUBG2, TWIST1, UBTD2, UBXN2A, UCK1, UGT2A1, UGT2A2, UPP1, USP18, USP39, USP41P, USP8, VAMP1, VEGFC, VGLL4, VIM, VIPR2, VTI1A, VWF, WARS1, WDR54, WDR70, WHR1, WNT11,
WNT4, XRCC2, YWHAQ, ZCCHC3, ZDHHC3, ZHX1, ZMYND10, ZNF467, ZNF780A, ZNF780B

Study: GSE38962
